# Cilostazol_SNU-1

Organism: Homo sapiens
Source: Harmonizome dataset Tahoe Therapeutics Tahoe 100M Perturbation Atlas
Set type: drug perturbation
Association: gene-drug perturbation associations by differential expression of gene following drug perturbation
Measurement: gene expression by RNA-seq

Cilostazol perturbation in SNU-1 cell line (Tahoe Therapeutics)

Increased expression (100):
- PTMA (prothymosin alpha)
- RPS3 (ribosomal protein S3)
- EEF1A1 (eukaryotic translation elongation factor 1 alpha 1)
- EEF2 (eukaryotic translation elongation factor 2)
- RPL37A (ribosomal protein L37a)
- RPS8 (ribosomal protein S8)
- BNIP3 (BCL2 interacting protein 3)
- RPS6 (ribosomal protein S6)
- RPS12 (ribosomal protein S12)
- RPS19 (ribosomal protein S19)
- GBE1 (1,4-alpha-glucan branching enzyme 1)
- PRELID2 (PRELI domain containing 2)
- RPL13A (ribosomal protein L13a)
- FLNB (filamin B)
- SET (SET nuclear proto-oncogene)
- RPL3 (ribosomal protein L3)
- RPL36 (ribosomal protein L36)
- VEGFA (vascular endothelial growth factor A)
- RPL9 (ribosomal protein L9)
- RPL26 (ribosomal protein L26)
- MKI67 (marker of proliferation Ki-67)
- ENO2 (enolase 2)
- GOLGA4 (golgin A4)
- RPL23 (ribosomal protein L23)
- PFN1 (profilin 1)
- SRRM2 (serine/arginine repetitive matrix 2)
- CSF1 (colony stimulating factor 1)
- MT2A (metallothionein 2A)
- NACA (nascent polypeptide associated complex subunit alpha)
- ACTG1 (actin gamma 1)
- RPS23 (ribosomal protein S23)
- RPS17 (ribosomal protein S17)
- ENO1 (enolase 1)
- RPL11 (ribosomal protein L11)
- HSP90AA1 (heat shock protein 90 alpha family class A member 1)
- EIF4B (eukaryotic translation initiation factor 4B)
- CALM2 (calmodulin 2)
- LDHA (lactate dehydrogenase A)
- FAT1 (FAT atypical cadherin 1)
- RPL7A (ribosomal protein L7a)
- RPS21 (ribosomal protein S21)
- RACK1 (receptor for activated C kinase 1)
- HNRNPA1 (heterogeneous nuclear ribonucleoprotein A1)
- RPS2 (ribosomal protein S2)
- PRDX2 (peroxiredoxin 2)
- HDGF (heparin binding growth factor)
- RPL31 (ribosomal protein L31)
- AMOTL2 (angiomotin like 2)
- RPL18 (ribosomal protein L18)
- PNN (pinin, desmosome associated protein)
- HILPDA (hypoxia inducible lipid droplet associated)
- SQSTM1 (sequestosome 1)
- CENPF (centromere protein F)
- RPS10 (ribosomal protein S10)
- GSE1 (Gse1 coiled-coil protein)
- TBC1D22A (TBC1 domain family member 22A)
- RPS27 (ribosomal protein S27)
- PLXNA1 (plexin A1)
- RPLP2 (ribosomal protein lateral stalk subunit P2)
- RPL12 (ribosomal protein L12)
- BRD2 (bromodomain containing 2)
- ATN1 (atrophin 1)
- EBNA1BP2 (EBNA1 binding protein 2)
- RPS18 (ribosomal protein S18)
- RPS11 (ribosomal protein S11)
- RPS4X (ribosomal protein S4 X-linked)
- RELA (RELA proto-oncogene, NF-kB subunit)
- UNC13A (unc-13 homolog A)
- CD47 (CD47 molecule)
- ANP32B (acidic nuclear phosphoprotein 32 family member B)
- FAM13A (family with sequence similarity 13 member A)
- DNAJC5 (DnaJ heat shock protein family (Hsp40) member C5)
- HSPA8 (heat shock protein family A (Hsp70) member 8)
- CABIN1 (calcineurin binding protein 1)
- LUC7L3 (LUC7 like 3 pre-mRNA splicing factor)
- PRRC2C (proline rich coiled-coil 2C)
- RPL27 (ribosomal protein L27)
- PLEKHA4 (pleckstrin homology domain containing A4)
- SERPINB1 (serpin family B member 1)
- YEATS2 (YEATS domain containing 2)
- TMEM14B (transmembrane protein 14B)
- RPL21 (ribosomal protein L21)
- TMEM65 (transmembrane protein 65)
- TPI1 (triosephosphate isomerase 1)
- BNIP3L (BCL2 interacting protein 3 like)
- MSN (moesin)
- RPL30 (ribosomal protein L30)
- ID3 (inhibitor of DNA binding 3)
- FN1 (fibronectin 1)
- FTL (ferritin light chain)
- EIF4H (eukaryotic translation initiation factor 4H)
- UBAP2L (ubiquitin associated protein 2 like)
- TMF1 (TATA element modulatory factor 1)
- ANKRD36B (ankyrin repeat domain 36B)
- RPL35 (ribosomal protein L35)
- ANKRD12 (ankyrin repeat domain 12)
- SEC61A1 (SEC61 translocon subunit alpha 1)
- DAPK3 (death associated protein kinase 3)
- B2M (beta-2-microglobulin)
- LOXL3 (lysyl oxidase like 3)

Decreased expression (100):
- HSPA5 (heat shock protein family A (Hsp70) member 5)
- VCL (vinculin)
- AHNAK (AHNAK nucleoprotein)
- NFAT5 (nuclear factor of activated T cells 5)
- SCD (stearoyl-CoA desaturase)
- SSBP2 (single stranded DNA binding protein 2)
- ZFAND3 (zinc finger AN1-type containing 3)
- CPED1 (cadherin like and PC-esterase domain containing 1)
- PDE4D (phosphodiesterase 4D)
- MKLN1 (muskelin 1)
- FOXP1 (forkhead box P1)
- RTN4 (reticulon 4)
- JMJD1C (jumonji domain containing 1C)
- PDE4B (phosphodiesterase 4B)
- ZEB1 (zinc finger E-box binding homeobox 1)
- LOC112694756 (uncharaterized LOC112694756)
- ARID4B (AT-rich interaction domain 4B)
- TBL1XR1 (TBL1X/Y related 1)
- NBEA (neurobeachin)
- GARS1 (glycyl-tRNA synthetase 1)
- FBXO11 (F-box protein 11)
- CDC73 (cell division cycle 73)
- RHEB (Ras homolog, mTORC1 binding)
- DLG1 (discs large MAGUK scaffold protein 1)
- EIF4A2 (eukaryotic translation initiation factor 4A2)
- KDM3A (lysine demethylase 3A)
- TCF12 (transcription factor 12)
- ADAM10 (ADAM metallopeptidase domain 10)
- CYB5B (cytochrome b5 type B)
- MINDY2 (MINDY lysine 48 deubiquitinase 2)
- PPP2R2A (protein phosphatase 2 regulatory subunit Balpha)
- BMP10 (bone morphogenetic protein 10)
- PARD3 (par-3 family cell polarity regulator)
- RAB1A (RAB1A, member RAS oncogene family)
- CAMKMT (calmodulin-lysine N-methyltransferase)
- HDAC9 (histone deacetylase 9)
- B3GALT1 (beta-1,3-galactosyltransferase 1)
- WAC (WW domain containing adaptor with coiled-coil)
- DYRK1A (dual specificity tyrosine phosphorylation regulated kinase 1A)
- NFIA (nuclear factor I A)
- QKI (QKI, KH domain containing RNA binding)
- EML4 (EMAP like 4)
- RBM39 (RNA binding motif protein 39)
- RHOA (ras homolog family member A)
- GNB1 (G protein subunit beta 1)
- ASH1L (ASH1 like histone lysine methyltransferase)
- RLF (RLF zinc finger)
- TPT1 (tumor protein, translationally-controlled 1)
- ARL4C (ARF like GTPase 4C)
- USP3 (ubiquitin specific peptidase 3)
- PUM2 (pumilio RNA binding family member 2)
- IARS1 (isoleucyl-tRNA synthetase 1)
- ZNF207 (zinc finger protein 207)
- TRA2A (transformer 2 alpha homolog)
- GAPDH (glyceraldehyde-3-phosphate dehydrogenase)
- MARCHF6 (membrane associated ring-CH-type finger 6)
- ZNF292 (zinc finger protein 292)
- ARIH1 (ariadne RBR E3 ubiquitin protein ligase 1)
- KMT2E (lysine methyltransferase 2E (inactive))
- ZBTB20 (zinc finger and BTB domain containing 20)
- NFE2L2 (NFE2 like bZIP transcription factor 2)
- ANKRD11 (ankyrin repeat domain 11)
- MED13 (mediator complex subunit 13)
- TASOR2 (transcription activation suppressor family member 2)
- EXT1 (exostosin glycosyltransferase 1)
- MAP4K5 (mitogen-activated protein kinase kinase kinase kinase 5)
- CNOT6L (CCR4-NOT transcription complex subunit 6 like)
- SENP6 (SUMO specific peptidase 6)
- EXOC6B (exocyst complex component 6B)
- PDS5A (PDS5 cohesin associated factor A)
- ECT2 (epithelial cell transforming 2)
- BIRC6 (baculoviral IAP repeat containing 6)
- BTAF1 (B-TFIID TATA-box binding protein associated factor 1)
- CD55 (CD55 molecule (Cromer blood group))
- HSPA9 (heat shock protein family A (Hsp70) member 9)
- ZNF644 (zinc finger protein 644)
- RTN3 (reticulon 3)
- TXNRD1 (thioredoxin reductase 1)
- SMCHD1 (structural maintenance of chromosomes flexible hinge domain containing 1)
- NIPBL (NIPBL cohesin loading factor)
- CRY1 (cryptochrome circadian regulator 1)
- RPS24 (ribosomal protein S24)
- SMNDC1 (survival motor neuron domain containing 1)
- TJP1 (tight junction protein 1)
- DPYD (dihydropyrimidine dehydrogenase)
- NT5C2 (5'-nucleotidase, cytosolic II)
- TNPO1 (transportin 1)
- HNRNPA2B1 (heterogeneous nuclear ribonucleoprotein A2/B1)
- MEF2A (myocyte enhancer factor 2A)
- USP34 (ubiquitin specific peptidase 34)
- ATP1B3 (ATPase Na+/K+ transporting subunit beta 3)
- PTPRG (protein tyrosine phosphatase receptor type G)
- BRAF (B-Raf proto-oncogene, serine/threonine kinase)
- PUM1 (pumilio RNA binding family member 1)
- CRIM1 (cysteine rich transmembrane BMP regulator 1)
- HSPH1 (heat shock protein family H (Hsp110) member 1)
- GPHN (gephyrin)
- UBR5 (ubiquitin protein ligase E3 component n-recognin 5)
- SLC38A2 (solute carrier family 38 member 2)
- SPIDR (scaffold protein involved in DNA repair)
